Organism: Homo sapiens
Source: Enrichr library LINCS L1000 Chem Pert
Set type: genes differentially expressed after treatment with a drug or compound
Resource: https://clue.io/

Up-regulated or higher (3):
ADM AKT1 CDADC1

Down-regulated or lower (2):
GABRG2 GUCY1A2

Gene list: CPC019 VCAP 24H-BRD-K99311057-10.0
